Set: LJP006 HA1E 24H-torin-1-0.37
Species: Homo sapiens
Database: Enrichr library LINCS L1000 Chem Pert
Set type: genes differentially expressed after treatment with a drug or compound
Resource: https://clue.io/

Up-regulated or higher (110):
CHI3L1, ZNF423, OSBPL1A, XIST, ITGA6, HMGA1, NPDC1, RAB31, PPFIBP2, RELB, S100P, EIF3E, INHBA, PDE4B, MUC5AC, POSTN, CYTH1, EPB41L4B, VAT1, CCNB1IP1, EIF3D, SYNE2, MAFF, IGF1R, PGLS,
GPNMB, GADD45B, FST, EIF3F, AMIGO2, HDAC9, WDR13, NPIPA1, AKAP1, DEPP1, EIF4B, CD44, DUSP6, QARS, CIRBP, SULF1, EZH1, TPP1, EIF3G, FOXG1, NOP53, HMGA2, KLF6, MYC, BGN,
GPX4, TCEA2, CTSK, EIF3K, PKD1P1, EIF2S3, EIF3H, TRDV3, TRAPPC6A, SLC25A6, ANXA1, IGBP1, SOX4, ARID5B, CAPG, CHN1, ATP9A, EIF3L, CCND1, SQSTM1, IRS2, HSD17B11, LETMD1, HEBP1, VPS51,
EDN1, DUSP4, MCM7, PLXNA1, GSDMB, SWAP70, CCDC85B, TRD, IMPDH2, AHCY, NOTCH1, TWIST1, THBS4, IER5, TGFB1I1, ID4, COL3A1, SNHG32, FOXN3, FAR2, RCBTB2, RPL22, CAMLG, MTA1, IPO7,
CSNK1E, MGLL, RPL36, TMSB15A, HES1, ABCA1, ST13, SPP1, FCGBP, ETHE1

Down-regulated or lower (121):
- SCD (stearoyl-CoA desaturase)
- ICAM1 (intercellular adhesion molecule 1)
- SQLE (squalene epoxidase)
- DHCR24 (24-dehydrocholesterol reductase)
- BAG2 (BAG cochaperone 2)
- PKM (pyruvate kinase M1/2)
- CLU (clusterin)
- AKR1B10 (aldo-keto reductase family 1 member B10)
- RHOB (ras homolog family member B)
- SORD (sorbitol dehydrogenase)
- DBI (diazepam binding inhibitor, acyl-CoA binding protein)
- OPN3 (opsin 3)
- HMGCR (3-hydroxy-3-methylglutaryl-CoA reductase)
- ABAT (4-aminobutyrate aminotransferase)
- SCARB1 (scavenger receptor class B member 1)
- PGM1 (phosphoglucomutase 1)
- SELENOT (selenoprotein T)
- PRKCB (protein kinase C beta)
- ME1 (malic enzyme 1)
- ALDOC (aldolase, fructose-bisphosphate C)
- LSM1 (LSM1 homolog, mRNA degradation associated)
- DHCR7 (7-dehydrocholesterol reductase)
- IGKV4-1 (immunoglobulin kappa variable 4-1)
- BST2 (bone marrow stromal cell antigen 2)
- H2BC12 (H2B clustered histone 12)
- P4HA1 (prolyl 4-hydroxylase subunit alpha 1)
- QPRT (quinolinate phosphoribosyltransferase)
- TMT1A (thiol methyltransferase 1A)
- GPD1L (glycerol-3-phosphate dehydrogenase 1 like)
- DDIT4 (DNA damage inducible transcript 4)
- SCNN1A (sodium channel epithelial 1 subunit alpha)
- FAH (fumarylacetoacetate hydrolase)
- MYCBP (MYC binding protein)
- RCAN1 (regulator of calcineurin 1)
- CCL2 (C-C motif chemokine ligand 2)
- IFIT1 (interferon induced protein with tetratricopeptide repeats 1)
- C7 (complement C7)
- MX1 (MX dynamin like GTPase 1)
- RAB38 (RAB38, member RAS oncogene family)
- CTSZ (cathepsin Z)
- IDI1 (isopentenyl-diphosphate delta isomerase 1)
- IFI44L (interferon induced protein 44 like)
- TNC (tenascin C)
- PLAT (plasminogen activator, tissue type)
- EGR1 (early growth response 1)
- FAM162A (family with sequence similarity 162 member A)
- SPAG4 (sperm associated antigen 4)
- AMMECR1 (AMMECR nuclear protein 1)
- GCLM (glutamate-cysteine ligase modifier subunit)
- PDZK1 (PDZ domain containing 1)
- IGKC (immunoglobulin kappa constant)
- PCP4 (Purkinje cell protein 4)
- GSTM3 (glutathione S-transferase mu 3)
- CYB5A (cytochrome b5 type A)
- BNIP3 (BCL2 interacting protein 3)
- ACAT2 (acetyl-CoA acetyltransferase 2)
- HMGCS1 (3-hydroxy-3-methylglutaryl-CoA synthase 1)
- HIGD1A (HIG1 hypoxia inducible domain family member 1A)
- PPP1R3C (protein phosphatase 1 regulatory subunit 3C)
- LEF1 (lymphoid enhancer binding factor 1)
- RDH11 (retinol dehydrogenase 11)
- PSPH (phosphoserine phosphatase)
- MAL (mal, T cell differentiation protein (MAL blood group))
- GLIPR1 (GLI pathogenesis related 1)
- NFIL3 (nuclear factor, interleukin 3 regulated)
- PLOD2 (procollagen-lysine,2-oxoglutarate 5-dioxygenase 2)
- GTF2A2 (general transcription factor IIA subunit 2)
- SRPRB (SRP receptor subunit beta)
- CDH2 (cadherin 2)
- IRF4 (interferon regulatory factor 4)
- PEG10 (paternally expressed 10)
- CD58 (CD58 molecule)
- HSPB8 (heat shock protein family B (small) member 8)
- PHGDH (phosphoglycerate dehydrogenase)
- ECI2 (enoyl-CoA delta isomerase 2)
- KCNK3 (potassium two pore domain channel subfamily K member 3)
- IDH1 (isocitrate dehydrogenase (NADP(+)) 1)
- MALL (mal, T cell differentiation protein like)
- TDG (thymine DNA glycosylase)
- ARL6IP5 (ARF like GTPase 6 interacting protein 5)
- IGKV1-5 (immunoglobulin kappa variable 1-5)
- FKBP14 (FKBP prolyl isomerase 14)
- SC5D (sterol-C5-desaturase)
- GGCX (gamma-glutamyl carboxylase)
- EPHX1 (epoxide hydrolase 1)
- ASPH (aspartate beta-hydroxylase)
- IGFBP5 (insulin like growth factor binding protein 5)
- ARF4 (ARF GTPase 4)
- P4HA2 (prolyl 4-hydroxylase subunit alpha 2)
- IGHM (immunoglobulin heavy constant mu)
- SLC16A3 (solute carrier family 16 member 3)
- PGRMC1 (progesterone receptor membrane component 1)
- UGDH (UDP-glucose 6-dehydrogenase)
- ADGRG1 (adhesion G protein-coupled receptor G1)
- TGFBR2 (transforming growth factor beta receptor 2)
- PIK3R1 (phosphoinositide-3-kinase regulatory subunit 1)
- TMEM14A (transmembrane protein 14A)
- LDLR (low density lipoprotein receptor)
- ATP6V1D (ATPase H+ transporting V1 subunit D)
- LRRC59 (leucine rich repeat containing 59)
- PGK1 (phosphoglycerate kinase 1)
- INSIG1 (insulin induced gene 1)
- PON2 (paraoxonase 2)
- ADI1 (acireductone dioxygenase 1)
- SSR1 (signal sequence receptor subunit 1)
- MSMO1 (methylsterol monooxygenase 1)
- TSLIG3A (tRNA splicing ligase complex subunit 3A)
- SEC24D (SEC24 homolog D, COPII component)
- ACSL1 (acyl-CoA synthetase long chain family member 1)
- NAT1 (N-acetyltransferase 1)
- SLPI (secretory leukocyte peptidase inhibitor)
- PTGDS (prostaglandin D2 synthase)
- MIR22HG (MIR22 host gene)
- MGP (matrix Gla protein)
- AK4 (adenylate kinase 4)
- GPX3 (glutathione peroxidase 3)
- BHLHE40 (basic helix-loop-helix family member e40)
- CCND3 (cyclin D3)
- IGHD (immunoglobulin heavy constant delta)
- JCHAIN (joining chain of multimeric IgA and IgM)
- FCER1A (Fc epsilon receptor Ia)
